# Temuterkib_SNU-423

Organism: Homo sapiens
Source: Harmonizome dataset Tahoe Therapeutics Tahoe 100M Perturbation Atlas
Set type: drug perturbation
Association: gene-drug perturbation associations by differential expression of gene following drug perturbation
Measurement: gene expression by RNA-seq

Temuterkib perturbation in SNU-423 cell line (Tahoe Therapeutics)

Increased expression (100):
- HSP90AB1 (heat shock protein 90 alpha family class B member 1)
- SOD2 (superoxide dismutase 2)
- FN1 (fibronectin 1)
- MYH9 (myosin heavy chain 9)
- EEF2 (eukaryotic translation elongation factor 2)
- SPARC (secreted protein acidic and cysteine rich)
- VEGFA (vascular endothelial growth factor A)
- LDHA (lactate dehydrogenase A)
- TRIO (trio Rho guanine nucleotide exchange factor)
- DCBLD2 (discoidin, CUB and LCCL domain containing 2)
- SERPINE1 (serpin family E member 1)
- B2M (beta-2-microglobulin)
- PABPC1 (poly(A) binding protein cytoplasmic 1)
- HDAC9 (histone deacetylase 9)
- HSP90AA1 (heat shock protein 90 alpha family class A member 1)
- APLP2 (amyloid beta precursor like protein 2)
- DST (dystonin)
- MSN (moesin)
- EEF1G (eukaryotic translation elongation factor 1 gamma)
- HIVEP2 (HIVEP zinc finger 2)
- HNRNPA1 (heterogeneous nuclear ribonucleoprotein A1)
- SFTPA2 (surfactant protein A2)
- SPTBN1 (spectrin beta, non-erythrocytic 1)
- LAMP2 (lysosome associated membrane protein 2)
- HSP90B1 (heat shock protein 90 beta family member 1)
- EDIL3 (EGF like and discoidin domains 3)
- PLOD2 (procollagen-lysine,2-oxoglutarate 5-dioxygenase 2)
- NPM1 (nucleophosmin 1)
- USP9X (ubiquitin specific peptidase 9 X-linked)
- MKI67 (marker of proliferation Ki-67)
- CENPF (centromere protein F)
- PCBP2 (poly(rC) binding protein 2)
- TXNRD1 (thioredoxin reductase 1)
- EEF1A1 (eukaryotic translation elongation factor 1 alpha 1)
- FNDC3B (fibronectin type III domain containing 3B)
- HUWE1 (HECT, UBA and WWE domain containing E3 ubiquitin protein ligase 1)
- POTEF (POTE ankyrin domain family member F)
- ENO1 (enolase 1)
- HNRNPA2B1 (heterogeneous nuclear ribonucleoprotein A2/B1)
- TNIP1 (TNFAIP3 interacting protein 1)
- PRELID2 (PRELI domain containing 2)
- TPM3 (tropomyosin 3)
- RPS6 (ribosomal protein S6)
- CCNL1 (cyclin L1)
- GOLGA4 (golgin A4)
- CALR (calreticulin)
- IGFN1 (immunoglobulin like and fibronectin type III domain containing 1)
- ATXN1 (ataxin 1)
- VMP1 (vacuole membrane protein 1)
- EIF4G2 (eukaryotic translation initiation factor 4 gamma 2)
- RPS12 (ribosomal protein S12)
- ANKRD1 (ankyrin repeat domain 1)
- YBX1 (Y-box binding protein 1)
- DIAPH3 (diaphanous related formin 3)
- TOP2A (DNA topoisomerase II alpha)
- ARRDC3 (arrestin domain containing 3)
- JMJD1C (jumonji domain containing 1C)
- NEDD4L (NEDD4 like E3 ubiquitin protein ligase)
- HSPA8 (heat shock protein family A (Hsp70) member 8)
- NAV2 (neuron navigator 2)
- HSPD1 (heat shock protein family D (Hsp60) member 1)
- PRKDC (protein kinase, DNA-activated, catalytic subunit)
- DUSP10 (dual specificity phosphatase 10)
- NONO (non-POU domain containing octamer binding)
- MATR3 (matrin 3)
- OGA (O-GlcNAcase)
- UBA6 (ubiquitin like modifier activating enzyme 6)
- BRD2 (bromodomain containing 2)
- PPP1R15A (protein phosphatase 1 regulatory subunit 15A)
- TENT5A (terminal nucleotidyltransferase 5A)
- GBE1 (1,4-alpha-glucan branching enzyme 1)
- FNIP1 (folliculin interacting protein 1)
- OPTN (optineurin)
- ANXA2 (annexin A2)
- MBNL1 (muscleblind like splicing regulator 1)
- TXNIP (thioredoxin interacting protein)
- RB1CC1 (RB1 inducible coiled-coil 1)
- FLNA (filamin A)
- TGFBI (transforming growth factor beta induced)
- SMAD3 (SMAD family member 3)
- RPS3 (ribosomal protein S3)
- VCAN (versican)
- RPL23 (ribosomal protein L23)
- ANLN (anillin, actin binding protein)
- P4HA1 (prolyl 4-hydroxylase subunit alpha 1)
- PKM (pyruvate kinase M1/2)
- MYOF (myoferlin)
- YWHAE (tyrosine 3-monooxygenase/tryptophan 5-monooxygenase activation protein epsilon)
- APP (amyloid beta precursor protein)
- ANXA1 (annexin A1)
- CANX (calnexin)
- MCL1 (MCL1 apoptosis regulator, BCL2 family member)
- SPAG9 (sperm associated antigen 9)
- LAMC1 (laminin subunit gamma 1)
- CRIM1 (cysteine rich transmembrane BMP regulator 1)
- DSTN (destrin, actin depolymerizing factor)
- AKAP9 (A-kinase anchoring protein 9)
- AHR (aryl hydrocarbon receptor)
- ASPH (aspartate beta-hydroxylase)
- SMC4 (structural maintenance of chromosomes 4)

Decreased expression (100):
- IER3 (immediate early response 3)
- IGFBP3 (insulin like growth factor binding protein 3)
- NAMPT (nicotinamide phosphoribosyltransferase)
- VIM (vimentin)
- ZMYND8 (zinc finger MYND-type containing 8)
- PAPPA (pappalysin 1)
- TPT1 (tumor protein, translationally-controlled 1)
- AKAP12 (A-kinase anchoring protein 12)
- MARCKS (myristoylated alanine rich protein kinase C substrate)
- ABCA1 (ATP binding cassette subfamily A member 1)
- AGAP1 (ArfGAP with GTPase domain, ankyrin repeat and PH domain 1)
- BTG1 (BTG anti-proliferation factor 1)
- RAI14 (retinoic acid induced 14)
- GRIN2A (glutamate ionotropic receptor NMDA type subunit 2A)
- ADM (adrenomedullin)
- PNRC1 (proline rich nuclear receptor coactivator 1)
- TMEM132D (transmembrane protein 132D)
- TANC2 (tetratricopeptide repeat, ankyrin repeat and coiled-coil containing 2)
- BASP1 (brain abundant membrane attached signal protein 1)
- IFI16 (interferon gamma inducible protein 16)
- GLIS3 (GLIS family zinc finger 3)
- SLC38A1 (solute carrier family 38 member 1)
- CDH13 (cadherin 13)
- ARFGAP3 (ARF GTPase activating protein 3)
- EGFR (epidermal growth factor receptor)
- GNAS (GNAS complex locus)
- FRMD4A (FERM domain containing 4A)
- MMP12 (matrix metallopeptidase 12)
- FTL (ferritin light chain)
- ARL4C (ARF like GTPase 4C)
- FRMPD4 (FERM and PDZ domain containing 4)
- MAGI2 (membrane associated guanylate kinase, WW and PDZ domain containing 2)
- CLMP (CXADR like cell adhesion molecule)
- SFRP1 (secreted frizzled related protein 1)
- IFIT3 (interferon induced protein with tetratricopeptide repeats 3)
- ABI3BP (ABI family member 3 binding protein)
- HSPA5 (heat shock protein family A (Hsp70) member 5)
- AFF3 (ALF transcription elongation factor 3)
- CTSD (cathepsin D)
- INHBA (inhibin subunit beta A)
- NDRG1 (N-myc downstream regulated 1)
- SCD (stearoyl-CoA desaturase)
- SAMD3 (sterile alpha motif domain containing 3)
- UBE2E2 (ubiquitin conjugating enzyme E2 E2)
- WSB1 (WD repeat and SOCS box containing 1)
- TFPI (tissue factor pathway inhibitor)
- SIPA1L1 (signal induced proliferation associated 1 like 1)
- RABGEF1 (RAB guanine nucleotide exchange factor 1)
- STC1 (stanniocalcin 1)
- COL1A1 (collagen type I alpha 1 chain)
- SDK1 (sidekick cell adhesion molecule 1)
- RRBP1 (ribosome binding protein 1)
- ARPC2 (actin related protein 2/3 complex subunit 2)
- NRN1 (neuritin 1)
- CASK (calcium/calmodulin dependent serine protein kinase)
- MT1X (metallothionein 1X)
- COL6A2 (collagen type VI alpha 2 chain)
- SCGB1D1 (secretoglobin family 1D member 1)
- ELL2 (elongation factor for RNA polymerase II 2)
- CADM1 (cell adhesion molecule 1)
- KDM3A (lysine demethylase 3A)
- SUPT3H (SPT3 homolog, SAGA and STAGA complex component)
- WDFY1 (WD repeat and FYVE domain containing 1)
- CP (ceruloplasmin)
- MAP3K5 (mitogen-activated protein kinase kinase kinase 5)
- PTPN12 (protein tyrosine phosphatase non-receptor type 12)
- P4HA2 (prolyl 4-hydroxylase subunit alpha 2)
- KPNB1 (karyopherin subunit beta 1)
- SEMA5A (semaphorin 5A)
- SOX5 (SRY-box transcription factor 5)
- GREM1 (gremlin 1, DAN family BMP antagonist)
- HLA-A (major histocompatibility complex, class I, A)
- KLHL5 (kelch like family member 5)
- ADAM12 (ADAM metallopeptidase domain 12)
- ABTB3 (ankyrin repeat and BTB domain containing 3)
- SOX4 (SRY-box transcription factor 4)
- GNB1 (G protein subunit beta 1)
- DENND2A (DENN domain containing 2A)
- DNAAF9 (dynein axonemal assembly factor 9)
- PRKG1 (protein kinase cGMP-dependent 1)
- LSAMP (limbic system associated membrane protein)
- CAVIN1 (caveolae associated protein 1)
- FBXO11 (F-box protein 11)
- ERGIC1 (endoplasmic reticulum-golgi intermediate compartment 1)
- KRT19 (keratin 19)
- ADAMTS12 (ADAM metallopeptidase with thrombospondin type 1 motif 12)
- HS3ST3A1 (heparan sulfate-glucosamine 3-sulfotransferase 3A1)
- TMEM158 (transmembrane protein 158)
- FUT8 (fucosyltransferase 8)
- CFB (complement factor B)
- NABP1 (nucleic acid binding protein 1)
- TTC28 (tetratricopeptide repeat domain 28)
- RGS17 (regulator of G protein signaling 17)
- DIAPH2 (diaphanous related formin 2)
- TMEM263 (transmembrane protein 263)
- WIPI1 (WD repeat domain, phosphoinositide interacting 1)
- ARID1B (AT-rich interaction domain 1B)
- CNTN6 (contactin 6)
- KCNMA1 (potassium calcium-activated channel subfamily M alpha 1)
- TFPI2 (tissue factor pathway inhibitor 2)
